Organism: Homo sapiens
Source: CM4AI KOLF21J CRISPRi Gene Perturbation Atlas, Harmonizome

Up-regulated genes (222):
ABHD4, ACRBP, ADORA1, AGT, AIPL1, AKNAD1, AKR1B15, AMBP, AQP1, AREG, ARHGAP15, ARHGAP40, ARHGDIB, ARL8B, ASIC5, ASZ1, ATP13A5, ATP2A2, AXDND1, BDKRB2, C19orf67, C1QTNF9, C22orf31, C4BPB, C6orf163,
CA10, CAPSL, CATSPERZ, CCDC166, CCDC177, CCDC38, CCR6, CD69, CDC27, CEACAM8, CFAP184, CFB, CFHR4, CIDEA, CLCNKA, CMTM2, CNKSR1, CNTNAP3B, CNTNAP3C, COXFA4L2, CPA3, CPLX1, CPLX4, CRX, CSHL1,
CST4, CT55, CTSO, CTU1, CX3CL1, CXCL13, CYP2A6, DAO, DBH, DDX43, DEFB131B, DES, DGAT2L6, DNASE1L3, DSC1, DUXB, EBLN1, EGFL6, EIF3F, EP400, ETFB, EZHIP, FBXO39, FBXO47, FCER2,
FOXD1, FOXL1, FOXO3, FRAT2, FRK, FRY, FUT3, FYB1, GABRG1, GALNT15, GH2, GLP2R, GNAT2, GNRH2, GP1BB, GPAA1, GPR26, GPR37L1, GPRC5D, GPX6, H2AC19, H4C14, HAO2, HCAR1, HEPACAM,
HIC2, HPX, IFITM10, IGFBP7, IGFL4, IK, IL17B, IL37, IL6, INCA1, IRAG2, ITGB3, ITGB3BP, KCNE2, KCNJ8, KHK, KIAA1755, KISS1, KLF4, KRTAP8-1, LCN9, LENEP, LGALS14, LRRC43, LTBP2,
MAB21L2, MAGEA2B, MAGEA9B, MAGEB4, MEIKIN, MEP1A, MGAM2, MKRN2OS, MMEL1, MMP20, MRPL11, MRPL34, MS4A13, MS4A15, MUCL1, MYL10, NCF4, NDRG1, NDUFAF8, NHLRC1, NIPAL4, NPIPB7, NPPB, NUTM2A, ODAPH,
OR10AG1, OR14A16, OR2B6, PCDHGA7, PDRG1, PGCKA1, PIDD1, POTEI, POU4F1, PRDX3, PRICKLE4, PSCA, QRFP, R3HDML, RAB44, RABIF, RETNLB, RNF151, RNF183, S100G, SCN2B, SCRT2, SCT, SCUBE3, SDHA,
SDSL, SERPINB5, SH2D3A, SH3YL1, SIX2, SLC17A8, SLC22A10, SLC25A35, SLC30A4, SLC34A1, SLC3A2, SLC6A4, SLCO2B1, SMIM38, SMIM43, SMN2, SNORC, SPATA18, SPDYE9, SRMS, SSU72L2, STMN4, TAS2R13, TBC1D26, TCL1B,
TDO2, TEX26, TG, TLCD5, TPMT, TREX2, TRH, TSSK4, TXNDC8, USP19, UTS2R, VEGFA, WNT11, WNT8B, XPNPEP2, XRRA1, ZDHHC14, ZFP2, ZFP92, ZNF521, ZNF707, ZNF804B

Silenced gene: ERVK3-1
